# CNTROB

Organism: Homo sapiens
Source: CM4AI KOLF21J CRISPRi Gene Perturbation Atlas, Harmonizome

Up-regulated genes (304):
UPK3A, MUSK, BARX1, GPER1, CTSW, TPTE, H3C3, BABAM1, P2RX3, MPPED2, STK11IP, DNAAF8, CLIP4, ACSL3, CLCA2, ATG4A, ARSL, PSMD10, KLHL35, LONRF2, PLA2G2C, TMEM229A, DUSP29, SYT15, IQCN,
RFX8, TESK2, MID2, TBX15, SP3, ELMOD1, HLA-DMB, ERVFRD-1, SLC52A1, PTGER4, MYOZ2, SPON2, DLL4, PIP, WDR5B, PTPRT, EBF4, OR1A1, CFAP119, RNF175, CAMK1G, ASPG, ARL9, ICAM5, BIRC3,
COL11A2, SASS6, GJA9, ZNF396, CUZD1, PRSS41, WDR72, CCNB3, IL5RA, SLITRK1, ZNF22, CNOT10, CSNK2A2IP, GPC2, ARID5A, MST1R, CYLD, CFL2, C1QTNF2, CCDC78, TMEM204, GPRASP1, ADRA1A, RADX, IRX5,
CSRP1, ZNF410, LIME1, ZIC5, ITIH2, KCNJ4, C9, LRRC17, CASS4, SV2C, ALOX15B, DHRS7, FAM163A, LOC122455340, CCN6, TSGA13, PHYHIP, BTN1A1, SUN3, R3HCC1, NOS1, LZTS1, USP44, SLC24A5, RUSF1,
GREM2, VSTM5, ITM2A, TDRD6, DSPP, CALHM2, DGKE, OR52N2, SLA2, THAP8, MIA, C2orf72, PKHD1L1, TSHB, ITPKA, ALDH8A1, TBCEL, MESP1, IGF2BP1, CCK, MVK, STARD6, SLC6A1, C11orf86, PACRG,
TMPRSS13, GABBR2, RPA4, GYS2, RAB1A, CCDC17, IL18, ST8SIA2, SNAPC2, TNFRSF18, PPP1R27, CLCNKA, EPB41L5, NEURL1, TRAPPC6A, MYO16, CCDC112, LEKR1, APOBEC3G, CCNO, MYBL1, ZNF547, ZC3H11D, CLDN3, SHTN1,
HIPK4, SLC9C2, MEOX2, USP24, STX7, TCP11L2, CHRM4, SLC25A32, SHC2, RPUSD1, KCNJ10, C19orf84, SPDYC, GCKR, UNC93B1, NAMPT, FANCD2, KLHL41, MYPN, TENT5D, HERPUD1, TNMD, S100A2, CLEC4C, SEC31A,
CD248, ROBO3, LRRC43, KHDC4, GALR3, PTGER2, MB, BEST1, CFAP126, OAS3, KCNIP3, DRC1, ACOT1, ADAM33, PRTN3, SLC39A5, PPM1M, LOC124906010, MAPK13, QNG1, WASL, SEPTIN12, MCOLN1, TRH, ARC,
DLK2, BAIAP3, BTNL2, NKD2, SASH1, SOCS1, AKNAD1, MOCS1, TMEM60, MYO7A, LRRC55, TRIM47, ADCY4, DIO1, EGFLAM, VSX1, LGR6, NPPC, SMARCD3, CFAP221, CHAD, SNAP47, IL21R, TNFRSF19, UNC50,
PSKH2, NMRAL1, ZNF628, GON7, KTI12, LPAR5, RPL26, F10, PSORS1C2, CCDC9B, CTSF, BCAS1, FAM90A11, TPCN2, KLK14, COPS7B, DUSP14, NAT1, UFSP2, ZNF222, NDFIP1, FAM204A, OCM, MATCAP2, NR4A2,
SLC10A1, PCDHGA7, CHIT1, RGPD4, SLC35E1, C22orf42, FCN3, TPSD1, TAL2, IDUA, MDP1, NHLH1, NR5A2, ANKRD61, KCNJ8, DUS1L, GABRD, MBLAC1, CMTM2, KLK4, RXFP1, C5orf46, THEM6, GC, TAFA3,
MYL3, RPL35A, CYP27C1, DCLK3, PYDC1, KDM2B, EFCAB13, TRPM1, AQP8, ACTL8, DUSP2, FBLN1, LTB, ULBP3, ESYT2, GLRA2, SNTN, FAM209B, ACAP2, TRMT10C, TRIML1, THEMIS2, GAD1, IL11, VWC2L,
FXYD2, LORICRIN, PIERCE2, GYS1
